Organism: Homo sapiens
Source: CM4AI KOLF21J CRISPRi Gene Perturbation Atlas, Harmonizome

Up-regulated genes (334):
KLHL26, GPR68, CLCN2, MYO1B, CYP7B1, KIRREL2, FOXO6, CATSPERE, TCTA, ZNF492, DUSP2, KIAA2012, HSFX4, SMIM45, NUDT4B, CEND1, NPIPA5, FAM78A, WNT3A, TM4SF19, LAT2, CACNA1G, NFKBIE, CIMIP2B, SETSIP,
PCDHA9, NRG4, LAMB2, PARD3B, C1orf216, KLHDC8B, C4orf36, AZU1, SPATA21, KIF12, OMA1, ZNF365, MARK3, ZBTB7B, EMC4, EBF1, GRID1, CCDC66, KCND3, VN1R1, S100A14, ZHX1, WFDC8, SERINC4, NCAN,
MRAP, ZNF653, LTB, RASSF9, PSMA1, IGSF6, CLIP1, EPB41L4B, ITGB4, GAPDHS, ADRA1A, H2BC15, FAM124B, MIER3, SRRM5, GRM2, AIFM2, LOC124902436, FRMPD1, IL17RB, TMEM38A, SMIM36, ANKRD31, LY75, SP100,
TOGARAM2, RAB21, BMP1, ZSCAN26, ATXN7L2, ABITRAM, C16orf46, TC2N, GTF3C2, CCNP, PIGO, SREBF2, RBFOX2, C1R, VPS45, C16orf54, PLEKHN1, KATNAL1, NRROS, PKD1L1, RIPOR1, ACTA1, DOCK10, GPRASP1, SLC4A9,
ZNF211, ADTRP, PLAAT4, C7orf78, RGS6, RASL11A, ZNF711, ITGA10, MAPRE3, CNIH2, ADAMTSL3, PLA2G5, PCDH9, ZNF345, PCDHGA8, SHANK1, SEMA4F, SEMA3B, IGSF21, TRDN, MASP1, PRSS57, EIPR1, WFDC3, ST18,
PLAAT5, NRIP2, VCX3B, COMMD9, RNF25, IL23A, CD6, SLC38A3, TGFB3, SACK1A, KMT2B, STRC, NYAP1, GDF15, PNISR, NLGN3, CRIP2, TRIL, ADGRB2, VSTM5, ZNF71, KCNK1, ASTE1, CDH12, TFR2,
BCAS1, SGCG, SH2D4B, NICN1, ITGA11, KCNJ1, PIK3CB, OSBPL7, SUSD5, KCNJ4, TSKU, RASGRF1, RGS22, FRRS1L, STK17A, CRTAM, ANAPC2, BAALC, DSCAM, PCSK7, KISS1R, C2orf76, SVOPL, GATA2, ZNF443,
UBXN6, CTNNBL1, ESYT3, CSGALNACT1, LOC102723564, CMPK2, CACNA1S, APOBEC3D, WNT5A, GLIPR1L2, KDM3B, RABGGTA, ADAM12, TBC1D10A, ELMOD1, RNFT1, SLC17A7, SLC6A1, ZNF844, PARP9, CLEC2L, PLA2G4B, ZNF287, MUSTN1, FURIN,
LPXN, CRYBB2, FBXO8, ZNF831, CYP2C8, ITPRID1, SLC47A2, RETSAT, TIRAP, TMEM265, CALCOCO1, WDR5B, DKK3, CXCL5, TMEM191B, ZBTB42, ALPK1, HRC, ADAMTS14, MAGIX, CCDC33, KRTAP13-4, ISL1, ADRA2B, ALX1,
FABP7, TPTE2, HCN2, ANPEP, AOC3, KBTBD3, ERCC3, CFAP74, PGGHG, PDC, SLC7A4, NHLH1, PGM2, ETV2, FLT3, MORC3, ADI1, ZNF442, PRRT1, CFAP126, AKAP6, IQUB, ZNF468, RHOB, RUBCNL,
ATP13A4, DLL3, DEPTOR, PCDHB3, PABIR1, ZFP2, DUSP4, SLC35G6, ZNF333, UNC93A, PRUNE2, LRRC15, PCDH11X, IL12A, GUCA1B, FGF7, CDC42EP5, VSTM2L, ARHGEF5, CD300LF, ZNF485, CLSTN2, TRAPPC2, OPRD1, KCNC2,
PRM1, RSPH10B, SLC22A14, PRCD, ATP23, ADGRB1, VWC2L, NT5E, SEPTIN5, CLIC2, PRDM16, RRP8, MSRA, OAZ3, FCSK, ADAD2, KLF11, RIPK4, TDO2, FOXI3, PHTF1, ZNF385C, CYP3A7, ABCA4, ZMPSTE24,
C15orf61, EDDM13, CIMAP2, NGF, CXADR, CELF6, GSTK1, IL17RE, NDRG1, MOAP1, C20orf203, CLIC5, RAB9B, GOLGA7B, PLEKHA2, SH3YL1, MUCL3, MYL11, PCSK4, IRAK3, ANKRD35, RWDD2B, ZMYND12, ALAD, HGSNAT,
SPMIP3, KCNMB1, NXPE3, CFAP70, EAPP, SPRR2F, GLT8D2, RIPPLY2, GABRR2

Silenced gene: WAPL
